# CPC008 A375 6H-ncgc00186073-01-10.0

Organism: Homo sapiens
Source: Enrichr library LINCS L1000 Chem Pert
Set type: genes differentially expressed after treatment with a drug or compound
Resource: https://clue.io/

Up-regulated or higher (22):
HDGFL3, BMP7, EFCAB14, RPL18, CDT1, NRAS, HTR3A, ARHGAP35, ARHGAP28, APMAP, GLRX, PTK2B, AKR1C1, NOSIP, PKLR, FZD2, KCNQ1, FBXO11, BRD3OS, EDA2R, AP1M2, ARHGAP11A

Down-regulated or lower (13):
- ACO2 (aconitase 2)
- ADCYAP1 (adenylate cyclase activating polypeptide 1)
- AMDHD2 (amidohydrolase domain containing 2)
- ATG12 (autophagy related 12)
- CACNB1 (calcium voltage-gated channel auxiliary subunit beta 1)
- CFH (complement factor H)
- CMA1 (chymase 1)
- DPM2 (dolichyl-phosphate mannosyltransferase subunit 2, regulatory)
- DPT (dermatopontin)
- EIF2S1 (eukaryotic translation initiation factor 2 subunit alpha)
- ETF1 (eukaryotic translation termination factor 1)
- IL16 (interleukin 16)
- KCNJ5 (potassium inwardly rectifying channel subfamily J member 5)
